Organism: Homo sapiens
Source: Harmonizome dataset CM4AI KOLF21J CRISPRi Gene Perturbation Atlas
Set type: gene perturbation
Association: gene-gene perturbation associations by differential expression of gene A following perturbation of gene B
Measurement: gene expression by RNA-seq

Increased expression (216):
SLC39A5 NFE2 UGT2B4 DDC UPK3B NKPD1 CYP2E1 TXNDC8 VWA7 STAB1 WNT7B APOH LGALS2 CFAP73 RDH16 TPTE INSYN1 GPRC6A HSPB6 LY6L ASCL5 SMPD1 SLC22A10 MYO1G IKZF3
TSPO2 DIO3 PTK6 CRYGB CCDC38 GPR22 DPPA3 AFMID PITX2 PROX2 GYS2 WNK4 LKAAEAR1 KRTAP13-2 GRM2 REP15 EMCN FOLH1 ASCL2 GAD2 TDO2 TSPAN8 RAB7B GATA6 SYT15
UBA7 OTUD6A COL19A1 TBX3 HBA2 MTNR1B PCDHB11 ERVFRD-1 BBS5 GOLGA6L4 CD79A IDO2 NR1I3 C10orf67 CCDC92 IL5 GJD2 GZMM PLEKHG7 DNAJC5G SLC5A1 RFPL2 FBLN7 TGFB3 MTMR8
GABRA4 GRIA2 ADH1A MUSK LILRB3 AIM2 SLC25A41 MYBPC3 CASP4 PDYN LTB SAMD15 MYH15 PGM5 ITGAL VAV1 AGAP2 OR2B11 ITGA11 PTPN22 SPATA9 P2RX1 CTXND1 LYL1 PCDHGA3
C2CD4B SNX31 C20orf204 CYP4F22 PLET1 FAM163A PRH2 CTSO UGT2B17 FAM237A NPY2R CEND1 GNG5B SERPINB3 FAIM2 TSPAN19 EFCAB12 LY6G6D OR13G1 CCNI2 CYTH4 SLC38A3 HIGD2B CHST5 SOSTDC1
CDHR5 RHEX POU5F2 SUN3 SPI1 GUCY1A1 PRSS55 TCF21 GNG8 KRT17 ERMN SLC2A2 RNF224 KLB HTR4 C10orf90 PTPN7 RNF148 MAGEA10 DUOXA1 TSKS MORC1 FAM237B DNAAF6 NXNL1
CLDN34 RSPH10B2 AQP3 OTC CT55 LRRC43 GAL3ST2 TP53AIP1 SMIM35 SLCO2B1 RPL30 SCRIB MTM1 NUDT5 L1CAM SLC25A32 MATK RANBP6 NTMT2 PBX1 PRDM6 RAB4B MRPL42 HNRNPF TMCO1
MYL12B HOMER1 CYP2A13 SLC16A14 FH PPP3CB ISG20 NCKAP5 TRMT9B ATP13A1 PRKRA TPRG1 BRI3BP GNB3 DPM1 CNDP2 ARL16 TANGO6 BASP1 MAK16 ECRG4 DRC2 UNKL TULP2 SYT15B
SYT4 KCNN1 MANSC4 LYG1 NLRC5 CR1 TBC1D2B GPAT3 ARIH1 PMM1 PAIP2 RBM45 NAA25 NAP1L2 OGFOD3 SLC1A5

Decreased expression (105):
- VAMP4 (vesicle associated membrane protein 4)
- NAPA (NSF attachment protein alpha)
- ANKRD37 (ankyrin repeat domain 37)
- ADAMTS1 (ADAM metallopeptidase with thrombospondin type 1 motif 1)
- SEMA3G (semaphorin 3G)
- C1QL3 (complement C1q like 3)
- B3GNT9 (UDP-GlcNAc:betaGal beta-1,3-N-acetylglucosaminyltransferase 9)
- FAM216B (family with sequence similarity 216 member B)
- TMC2 (transmembrane channel like 2)
- SPN (sialophorin)
- CSNK2A3 (casein kinase 2 alpha 3)
- CHRNB3 (cholinergic receptor nicotinic beta 3 subunit)
- SPON2 (spondin 2)
- CFAP53 (cilia and flagella associated protein 53)
- RBP2 (retinol binding protein 2)
- NELL1 (neural EGFL like 1)
- GABRG1 (gamma-aminobutyric acid type A receptor subunit gamma1)
- TRAM1L1 (translocation associated membrane protein 1 like 1)
- NFIX (nuclear factor I X)
- CPB2 (carboxypeptidase B2)
- FBXW12 (F-box and WD repeat domain containing 12)
- CKM (creatine kinase, M-type)
- PCDHA5 (protocadherin alpha 5)
- ZNF436 (zinc finger protein 436)
- P2RY8 (P2Y receptor family member 8)
- LOC124902694 (uncharacterized LOC124902694)
- HES3 (hes family bHLH transcription factor 3)
- SH2D7 (SH2 domain containing 7)
- MSC (musculin)
- ASB12 (ankyrin repeat and SOCS box containing 12)
- DLK1 (delta like non-canonical Notch ligand 1)
- C1orf146 (chromosome 1 open reading frame 146)
- H2BC8 (H2B clustered histone 8)
- BATF2 (basic leucine zipper ATF-like transcription factor 2)
- VWF (von Willebrand factor)
- FAM151A (family with sequence similarity 151 member A)
- LAMB3 (laminin subunit beta 3)
- C6orf163 (chromosome 6 open reading frame 163)
- AQP4 (aquaporin 4)
- SLC47A2 (solute carrier family 47 member 2)
- ACOX2 (acyl-CoA oxidase 2)
- EPHA5 (EPH receptor A5)
- ACADSB (acyl-CoA dehydrogenase short/branched chain)
- RAD9B (RAD9 checkpoint clamp component B)
- LSMEM2 (leucine rich single-pass membrane protein 2)
- TRAPPC13 (trafficking protein particle complex subunit 13)
- MAP1LC3B2 (microtubule associated protein 1 light chain 3 beta 2)
- ATP6V0A4 (ATPase H+ transporting V0 subunit a4)
- SNTG1 (syntrophin gamma 1)
- PHEX (phosphate regulating endopeptidase X-linked)
- RAB9B (RAB9B, member RAS oncogene family)
- NCK2 (NCK adaptor protein 2)
- EAPP (E2F associated phosphoprotein)
- NUS1 (NUS1 dehydrodolichyl diphosphate synthase subunit)
- RBM47 (RNA binding motif protein 47)
- FAM89B (family with sequence similarity 89 member B)
- NOXRED1 (NADP dependent oxidoreductase domain containing 1)
- SORT1 (sortilin 1)
- NEK9 (NIMA related kinase 9)
- ZNF521 (zinc finger protein 521)
- SHOX (SHOX homeobox)
- PROK2 (prokineticin 2)
- TMEM165 (transmembrane protein 165)
- RBM42 (RNA binding motif protein 42)
- CFAP54 (cilia and flagella associated protein 54)
- SULT1C4 (sulfotransferase family 1C member 4)
- ZNF764 (zinc finger protein 764)
- KYAT1 (kynurenine aminotransferase 1)
- PIK3IP1 (phosphoinositide-3-kinase interacting protein 1)
- DNAJB7 (DnaJ heat shock protein family (Hsp40) member B7)
- SMAD6 (SMAD family member 6)
- SENP6 (SUMO specific peptidase 6)
- MOG (myelin oligodendrocyte glycoprotein)
- PITPNM3 (PITPNM family member 3)
- PTPN9 (protein tyrosine phosphatase non-receptor type 9)
- IL17RC (interleukin 17 receptor C)
- PCDHGB6 (protocadherin gamma subfamily B, 6)
- BDH2 (3-hydroxybutyrate dehydrogenase 2)
- DHRS11 (dehydrogenase/reductase 11)
- INPP4A (inositol polyphosphate-4-phosphatase type I A)
- IDI1 (isopentenyl-diphosphate delta isomerase 1)
- API5 (apoptosis inhibitor 5)
- IQCH (IQ motif containing H)
- MTBP (MDM2 binding protein)
- INIP (INTS3 and NABP interacting protein)
- SORBS3 (sorbin and SH3 domain containing 3)
- ARHGAP8 (Rho GTPase activating protein 8)
- TM2D3 (TM2 domain containing 3)
- ARMC3 (armadillo repeat containing 3)
- SLC2A1 (solute carrier family 2 member 1)
- MEPCE (methylphosphate capping enzyme)
- UBXN11 (UBX domain protein 11)
- SLC9C1 (solute carrier family 9 member C1)
- SLC39A14 (solute carrier family 39 member 14)
- FBXO30 (F-box protein 30)
- WASHC5 (WASH complex subunit 5)
- SLC2A14 (solute carrier family 2 member 14)
- TMEM17 (transmembrane protein 17)
- TMEM116 (transmembrane protein 116)
- ZNF140 (zinc finger protein 140)
- PTPRN2 (protein tyrosine phosphatase receptor type N2)
- IKBIP (IKBKB interacting protein)
- MED9 (mediator complex subunit 9)
- DAD1 (defender against cell death 1)
- ZNF148 (zinc finger protein 148)

Gene list: IGFBP3
insulin-like growth factor binding protein 3. This gene is a member of the insulin-like growth factor binding protein (IGFBP) family and encodes a protein with an IGFBP domain and a thyroglobulin type-I domain. The protein forms a ternary complex with insulin-like growth factor acid-labile subunit (IGFALS) and either insulin-like growth factor (IGF) I or II. In this form, it circulates in the plasma, prolonging the half-life of IGFs and altering their interaction with cell surface receptors. Alternate transcriptional splice variants, encoding different isoforms, have been characterized. [provided by RefSeq, Jul 2008] (NCBI Entrez Gene Database, 3486)
